# Adenovirally Delivered Hif1A Hif2A GSE98060 1

Organism: Homo sapiens
Source: Enrichr library RNAseq Automatic GEO Signatures Human
Set type: genes differentially expressed between conditions of a GEO RNA-seq study

Up-regulated or higher (250):
TAGLN, SLC3A2, LYPD1, YARS1, TIPE3, SCFD2, NOP56, NPM3, TOE1, GASK1B, FAM124B, FADS1, BRIX1, PTPRE, TIMM8A, ABHD17C, SLC20A1, GPATCH4, NDUFAF4, CHCHD10, DKC1, EDNRB, EMC8, SLC25A19, MMP1,
BAK1, RNASEH1, ANKRD35, SQSTM1, CYP1A1, TNFSF18, AKAP1, RNF121, GART, QTRT2, GRB10, SPAAR, PISD, FH, CCNJ, SNAPC5, RABEPK, ALDH1B1, SLC7A2, RAB29, POLR3B, RSAD1, DUSP4, RP11-443P15.2, STEAP3,
HMOX1, DCTPP1, NDRG4, RRS1, UCK2, PMP22, GPD1L, TBC1D30, DUSP23, FHOD1, LSG1, PDCD2, IL1R1, RCL1, TMEM70, DLG1, PKP4, HSD17B10, PDCD11, PTRH2, TEAD2, TIMP3, SH2B3, ADAM19, HSPB8,
PAK1IP1, KRT7, GYG1, BCAR3, SPR, SLC38A2, PRPS1, EPHX1, ADAMTS4, RRP1B, LTV1, MAP7D3, NKRF, ATP5MC1, CYB561, CD200, MRPS7, NUDT4, SYBU, ACSS2, TMEM147, GIMAP7, HGF, HABP4, TUSC2,
KDR, SNCA, CIAPIN1, FARSB, PRMT5, CCL2, AIFM1, MRPL24, PDE7B, CYYR1, WDR43, CH507-9B2.4, CLEC1A, WDR12, LRP8, NDUFA9, IFI16, BEX1, NETO2, SLC40A1, MLLT11, ALDH1A3, NCOA7, L3MBTL3, SEPHS2,
H3C11, SESN3, GNPDA1, ABCF2, NUP93, CABLES1, C11orf98, ARL4C, PSME3, MRPL22, TSC22D1, ALDH3A1, EPGN, SOCS3, PCDH9, VAT1, SOAT1, WDR75, SLC48A1, NSUN2, ST3GAL1, RPP40, ADAMTS9, EEF2KMT, FLAD1,
TTC19, SIGMAR1, SFXN4, EMP1, UVRAG, PHETA1, SH2D5, RP11-1223D19.2, AC008522.1, ROR1, RNF19B, NECTIN1, AMOTL2, CTPS1, NXPE3, ARMCX1, GMPR, SRXN1, LYVE1, APEH, POP1, SLC25A13, POLR3K, ZNF697, CDC25A,
TNFRSF21, KIF13A, UGDH, WARS1, SRPRB, TALDO1, POLR1C, URB2, TAP2, BYSL, H4C2, LRRC59, LGALS9, FLRT3, NOL6, PLA2G4A, GIMAP8, CBX6, RRP9, CENPN, PIEZO2, BDNF, WDR77, INTS7, MID1IP1,
SYNJ2, UTP20, ATP1B3, ARL4A, RSPO3, MTHFD1, CRACD, TMEM35A, COA7, PCDH1, PRRX1, C1QTNF5, POLR1B, MTA2, RARG, M6PR, LDB2, ALDH3A2, PFDN6, TRIP10, RCC2, PGAM5, MCTP1, AMIGO2, PQBP1,
ALDH1A1, VPS26B, ARHGAP42, PSAT1, MTAP, CUTC, PREX1, SDC1, SHISA2, TSLIG3A, MRPL15, H4C5, ADRB2, AIMP2, MARS1, CSF3, SOX4, ZSCAN31, NOP2, ST6GAL1, GEMIN5, HMOX2, UTP14A, CCDC137, WDR46

Down-regulated or lower (250):
RP11-155G14.5, RP4-583P15.15, CLK1, RORA, MIB2, PTPRM, ZNF439, DNAH11, ARSD, ZNF395, ANGPTL4, RBBP6, ANKRD37, RAD51B, SMS, FAM153A, GALC, HLA-DPA1, CKB, TM9SF1, PYGL, IMP3, MAN2B1, ARHGAP45, FOS,
DNAJA4, PTTG1IP, SAMD14, ULBP2, PFKFB3, AGO4, WDR45, KISS1R, AK4, ANKRD36, PALM, JMY, KDM5B, HHIPL1, P4HA1, MXI1, ZDHHC23, ZC3H6, SPICE1, HSPA1B, POFUT4, TRIM36, IPMK, RAB24, FBLN7,
FOSL2, TGFBI, TET2, TCAF2, ZNF471, CDCP1, HILPDA, SERTAD1, GPR137B, FKBP9, CD99, PNRC1, FZD7, RSPH3, TRPT1, POLG2, COXFA4L2, RCN3, L3MBTL1, SMAP2, EPOP, CLDN3, PLEKHA8, CHSY1, NOTCH4,
FCSK, SGSM2, RRAD, SLC2A1, PDE4C, DNAJB2, FAM219A, F8, SLC25A4, ZNF292, TMEM45A, HSP90B1, GOLGA8N, FBN1, PAN2, PTGS1, JAK3, PPP1R3C, CSNK1E, ALKBH5, ZNF514, NRN1, FZD9, DNAH8, SLC35E3,
SPAG4, NMU, KDM4B, LMAN1, SPINT2, IBA57, LRRK2, TXNIP, RHOB, PLOD2, ZMAT1, FER1L4, GPATCH2L, ATG14, TNIP1, ST8SIA6, BLOC1S6, FGGY, ZNF26, TES, BARX1, FKRP, NEDD4L, BOC, CFAP410,
PREP, EGLN1, COL7A1, MME, BMS1P1, CLSTN1, C2orf92, KRABD4, RP11-61L23.2, RNMT, ZNF337, BAG3, RAB42, HGD, OSMR, ERO1A, C3orf18, CA12, ZDBF2, ZNF274, NDRG1, CREG1, CTDSP1, VEGFA, AGER,
KHNYN, STC2, IQGAP3, KAT6B, TEN1-CDK3, MYO1B, SLC6A8, GOLGA8J, TNXB, MGAT3, FNIP2, CRABP2, SPACDR, PXDN, SEC24A, LOX, SLC8A3, APLN, RYBP, ERMP1, CLDN7, GAS6, GLIS3, PTPRU, KLF4,
ADM, WSB1, ABHD11, ASPHD2, ARHGEF37, SAMD8, HOXA13, GOLGA8B, DHX40, RASSF1, LOXL1, MST1, SCAPER, EMILIN1, APBB1, SLC43A3, B3GALT4, HMGCL, PLOD1, HLA-B, SLC17A5, ENO2, ALDOA, GPX7, DHRS13,
PPP1R3G, SLC6A13, COL5A1, RASSF4, COL27A1, C8orf58, ENOSF1, MAFF, HIC2, NPHP3, PCDH10, ANKRD36B, ACTR1B, DNHD1, MIMS1, FOXO3, FBXL14, CRYBG3, CEP85L, FGFR1OP2, ARID3A, STC1, HS6ST1, KDM7A, SNORC,
PDK1, TG, ZBTB25, TBC1D8B, NFKB2, PKDREJ, H6PD, APAF1, DOP1A, MKNK2, PDIA3, LOXL2, SUN1, RBM23, DDIT4, BTAF1, TMEM214, SUMF1, TRIM9, VIP, HSPA2, ANKRD12, PAM, PHF10, RP11-159D12.5

Study: GSE98060
